# Sonidegib_A-172

Organism: Homo sapiens
Source: Harmonizome dataset Tahoe Therapeutics Tahoe 100M Perturbation Atlas
Set type: drug perturbation
Association: gene-drug perturbation associations by differential expression of gene following drug perturbation
Measurement: gene expression by RNA-seq

Sonidegib perturbation in A-172 cell line (Tahoe Therapeutics)

Increased expression (100):
- SPARC (secreted protein acidic and cysteine rich)
- GAPDH (glyceraldehyde-3-phosphate dehydrogenase)
- TRIO (trio Rho guanine nucleotide exchange factor)
- HSP90AB1 (heat shock protein 90 alpha family class B member 1)
- LDHA (lactate dehydrogenase A)
- DST (dystonin)
- S100A10 (S100 calcium binding protein A10)
- KCNMA1 (potassium calcium-activated channel subfamily M alpha 1)
- ABCA1 (ATP binding cassette subfamily A member 1)
- GBE1 (1,4-alpha-glucan branching enzyme 1)
- ZBTB20 (zinc finger and BTB domain containing 20)
- MBNL2 (muscleblind like splicing regulator 2)
- MYH9 (myosin heavy chain 9)
- LOC112694756 (uncharaterized LOC112694756)
- CACNA2D3 (calcium voltage-gated channel auxiliary subunit alpha2delta 3)
- COL5A1 (collagen type V alpha 1 chain)
- CALR (calreticulin)
- COL3A1 (collagen type III alpha 1 chain)
- AHNAK (AHNAK nucleoprotein)
- COL8A1 (collagen type VIII alpha 1 chain)
- MAP1B (microtubule associated protein 1B)
- ARL15 (ARF like GTPase 15)
- PPIA (peptidylprolyl isomerase A)
- FSTL1 (follistatin like 1)
- PKM (pyruvate kinase M1/2)
- SEPTIN9 (septin 9)
- NAV1 (neuron navigator 1)
- SRRM2 (serine/arginine repetitive matrix 2)
- TPM4 (tropomyosin 4)
- COL5A2 (collagen type V alpha 2 chain)
- EGFR (epidermal growth factor receptor)
- EEF2 (eukaryotic translation elongation factor 2)
- HDAC9 (histone deacetylase 9)
- MSN (moesin)
- SEMA3C (semaphorin 3C)
- ADAR (adenosine deaminase RNA specific)
- PDE4D (phosphodiesterase 4D)
- ENO1 (enolase 1)
- SPTBN1 (spectrin beta, non-erythrocytic 1)
- DLG1 (discs large MAGUK scaffold protein 1)
- HSP90AA1 (heat shock protein 90 alpha family class A member 1)
- TENM3 (teneurin transmembrane protein 3)
- P4HA1 (prolyl 4-hydroxylase subunit alpha 1)
- EIF2AK2 (eukaryotic translation initiation factor 2 alpha kinase 2)
- MB21D2 (Mab-21 domain containing 2)
- SUPT6H (SPT6 homolog, histone chaperone and transcription elongation factor)
- DSPP (dentin sialophosphoprotein)
- LAMB1 (laminin subunit beta 1)
- NUCKS1 (nuclear casein kinase and cyclin dependent kinase substrate 1)
- POTEF (POTE ankyrin domain family member F)
- B2M (beta-2-microglobulin)
- VCL (vinculin)
- PLOD2 (procollagen-lysine,2-oxoglutarate 5-dioxygenase 2)
- PDIA3 (protein disulfide isomerase family A member 3)
- MX2 (MX dynamin like GTPase 2)
- TIMP2 (TIMP metallopeptidase inhibitor 2)
- EIF4A1 (eukaryotic translation initiation factor 4A1)
- IQGAP1 (IQ motif containing GTPase activating protein 1)
- HNRNPA2B1 (heterogeneous nuclear ribonucleoprotein A2/B1)
- TNIP1 (TNFAIP3 interacting protein 1)
- PPIB (peptidylprolyl isomerase B)
- TPM3 (tropomyosin 3)
- PRELID2 (PRELI domain containing 2)
- SET (SET nuclear proto-oncogene)
- ERCC6L2 (ERCC excision repair 6 like 2)
- GDI2 (GDP dissociation inhibitor 2)
- RNF213 (ring finger protein 213)
- CCT7 (chaperonin containing TCP1 subunit 7)
- SPTAN1 (spectrin alpha, non-erythrocytic 1)
- GNGT1 (G protein subunit gamma transducin 1)
- RRBP1 (ribosome binding protein 1)
- ARID5B (AT-rich interaction domain 5B)
- RHOA (ras homolog family member A)
- AP2M1 (adaptor related protein complex 2 subunit mu 1)
- SOD2 (superoxide dismutase 2)
- SPDL1 (spindle apparatus coiled-coil protein 1)
- PRKDC (protein kinase, DNA-activated, catalytic subunit)
- RPL19 (ribosomal protein L19)
- RTN4 (reticulon 4)
- CD44 (CD44 molecule (IN blood group))
- MDM2 (MDM2 proto-oncogene)
- DDR2 (discoidin domain receptor tyrosine kinase 2)
- DCLK2 (doublecortin like kinase 2)
- ADAM9 (ADAM metallopeptidase domain 9)
- CALD1 (caldesmon 1)
- LMNA (lamin A/C)
- MSI2 (musashi RNA binding protein 2)
- MYOF (myoferlin)
- FLNA (filamin A)
- PABPC1 (poly(A) binding protein cytoplasmic 1)
- ACTN4 (actinin alpha 4)
- CANX (calnexin)
- IFI6 (interferon alpha inducible protein 6)
- ANKRD11 (ankyrin repeat domain 11)
- LIMA1 (LIM domain and actin binding 1)
- CDK6 (cyclin dependent kinase 6)
- TMSB4X (thymosin beta 4 X-linked)
- HNRNPH1 (heterogeneous nuclear ribonucleoprotein H1)
- ACTR2 (actin related protein 2)
- SLC7A1 (solute carrier family 7 member 1)

Decreased expression (100):
HSPA5, MT2A, ADAMTS6, CDH13, TMSB10, AKT3, STC1, DCBLD2, S100A6, NDRG1, PODXL, PLAT, CCND1, ERRFI1, IGFBP3, HIP1, ZEB1, FTH1, EFNA5, SERPINE1, IRF2BP2, MT1X, LOX, PBX3, UBC,
THBS2, PHLDA1, PARD3, RPL34, MARCKS, SPAG9, PLAUR, COL1A2, MYADM, WWTR1, CALM1, RBM25, KPNB1, ARHGAP5, SVIL, SLC38A1, PXDN, PPFIBP1, MARCHF6, BACE2, ABTB3, VPS13A, KCNQ5, ITGA5, PTPN12,
INSIG1, APBB2, B4GALT5, RPL35A, KDM3A, ULK1, RASA2, ARL4C, ZNF207, LMAN1, SCD, ATF4, AGPAT3, SIPA1L3, GDF15, NAV2, HS3ST3A1, FNBP4, CD55, TM4SF1, SPRED2, UBE2B, NHS, NALF1, MAP3K2,
SDK1, NUMB, ADM, TRPC4AP, IGF2BP3, GGNBP2, SMURF1, MFHAS1, TUT4, VDAC1, KCMF1, BTG1, AFF3, USP3, TJP1, ANKRD33B, RPS16, FRMD4A, SLC5A3, ROCK2, PSMA7, NSD2, PRKCE, BHLHE40, IARS1
